LCMT1
Homo sapiens, Harmonizome dataset CM4AI KOLF21J CRISPRi Gene Perturbation Atlas

leucine carboxyl methyltransferase 1. LCMT1 catalyzes the methylation of the carboxyl group of the C-terminal leucine residue (leu309) of the catalytic subunit of protein phosphatase-2A (PPP2CA; MIM 176915) (De Baere et al., 1999 [PubMed 10600115]).[supplied by OMIM, Mar 2008] (NCBI Entrez Gene Database, 51451)

Set type: gene perturbation
Association: gene-gene perturbation associations by differential expression of gene A following perturbation of gene B
Measurement: gene expression by RNA-seq

Increased expression (268):
FAM9B CYP4Z1 SLC15A5 SAMD7 ADM5 ZBTB16 FBXL22 ATP2B3 TICAM1 TARM1 ASIC3 CACNG3 DLK1 CDH15 GREM2 CD53 HSPB6 TBX20 CFP CATSPERT TCP11 DDX43 DLX4 PSORS1C2 GSG1
HAPLN1 SLITRK1 SCIMP CIART DPF3 MS4A4A SLC6A4 MYH15 SIX3 CAPN14 ZNF99 TBX22 TNFRSF13B FPR2 LURAP1L SRL ENPP3 LRRD1 FBXL8 SPINK1 TUBB1 RSPO3 SLC30A4 GABRA4 GPR25
REN SLC39A5 UBE2U MGAT4D MEIKIN SHE SLC16A8 PAX3 PI16 SLC16A11 PRICKLE4 PPBP NDST4 HGS HES7 HES3 PGBDF APLN LRRC55 DAPP1 PMEL SPMAP2L KASH5 C1QTNF12 NSG2
DERPC CFAP65 EIF2S3B GIPC3 GBP4 RAG1 SAPCD2 SAPCD1 CAPN9 RTL5 FLACC1 EPCIP DNAAF19 SPICP3 NHERF4 SHISAL2A OR52P1 MYMK MUCL3 TMEM225B H2BW1 CATSPERZ CFAP157 CCER2 TMPRSS4
SAG CCR9 EXOC3L1 LENG1 PIWIL1 SH3TC1 PDE1B LOC124901872 TAFA3 SCRT2 SIM2 AMHR2 C3orf80 CDKN2A RBM44 MYEOV IMPG1 ZNF705D F5 ABCA9 GATA4 CSAG3 SDR16C5 LTF PMP22
GDF6 VCX3B DAO THEM5 ADGRF5 SP100 PRRX1 C5AR1 PPP1R14C ANKRD33 MAPK13 CD177 PRSS51 CYP26B1 MT1M ZCCHC12 LRRC38 IGF2 DISP2 ANKRD7 RTN4RL1 ASAH2 TCF21 KLK15 APOL4
LYL1 BAHCC1 LCNL1 SLC52A1 SLC6A17 HPD SYNE3 ADAM8 BTNL8 GCOM1 KIAA1958 GRIN1 AKNAD1 NOG DIABLO C2CD4A TBXA2R TBPL2 POLDIP3 ZNF366 PALMD FNDC8 SLC6A13 WFDC9 CHRNB3
RNF133 ATP1A4 SYP DKK1 LOC105378220 EVPL SLC22A9 TP53INP2 STAP1 ADRA2A BMP5 MUC20 LRRC26 MPDU1 TREML2 NAA11 B3GNT3 GOLGA8N EVI2A IL2RB ARSH TLDC2 FOLH1 ICAM5 VAV1
BANF2 NTN5 CRYBA1 VSTM5 PTPN20 ADAM20 POT1 FOXM1 QRFP LKAAEAR1 KLK4 HLA-DMB EMCN OVCH1 RNASE1 CAPSL PRSS22 LY6G6D DNAI3 YARS2 PIGO FNTB ZDHHC11B RAPGEFL1 OR3A2
SLIT1 KCND1 HHAT PAG1 SLC44A2 CHMP1A LRSAM1 PAMR1 FRMD8 DNAJC8 PUM1 PAFAH1B1 SLC25A4 MTERF4 IRAK1 HUNK PER3 RBFOX3 HACD1 HAUS5 ALDH3A2 MEX3C CCDC85C CITED4 IMPA2
RUSC2 THAP4 SETD9 HDAC2 MBTPS2 ZNF493 TRIM61 DEPDC1B VEZT CEP95 KLHL7 COX10 UAP1 RBBP6 NHSL3 PPME1 WARS2 SYT1

Decreased expression (114):
EPHX1, GDPD1, INTU, DUS2, H2BC10, RILPL2, INCA1, IFIT1, ATG9B, PROKR1, CPT1C, PDE6G, SPAG17, KBTBD11, RBP7, COL8A2, FLOT2, PLA2G10, BRICD5, RPS6KA5, OXTR, DTX3L, MID2, LRRC37A, NCAN,
SLC4A11, DUSP8, MGAM, SLC7A14, PLPP2, MINAR1, H4C2, INSYN1, LOC124904542, TMPRSS9, ZNF443, TRPA1, SF3A3, LTBP2, AXDND1, COL6A3, PGF, C1QTNF2, GLIPR1L2, MRPL36, AGA-DT, IRX3, GRIN3B, TRAM1L1, SEC14L6,
XK, CBX7, AK8, TWF1, COMMD10, ABCB7, KIFC3, RIBC2, NLRP14, CFD, SEMA6A, SORBS2, FBXO15, WNT5B, RASA4, LYPD5, TRMT10A, RNF19B, QPCTL, FEZ2, LCMT1, MTFR1, TSACC, ZNF343, ZNF619,
FRZB, CDK5R1, SPMIP4, APOLTP, TENT5A, MEGF8, MT1E, PELI3, KCNK5, PKLR, GPR82, CBY3, GNB2, RCE1, YAP1, NDUFC1, KATNBL1, FARP1, FLT4, FAM168A, RND2, MTA1, ATRNL1, SCAF4, PCDHGB6,
SCRN2, CLDN4, TENM4, EID1, MTFP1, CFAP20, HLTF, CDCA8, ZNF219, PYCARD, COLGALT2, SIAE, TNNC2, RB1
